Cell-essential genes in SK-N-SH
Homo sapiens, BioGRID ORCS

Genes with a Scaled Bayesian Factor (BF) greater than 0 were identified as fitness genes (hits) for this cell line in this CRISPR screen. The modified BAGEL analysis computed gene-level BFs by the sgRNAs by averaging them instead of summing them. A 5% FDR threshold was used.

Cells: SK-N-SH (Neuroblastoma Cell Line)
Setup: Timecourse, 14 Days
Phenotype: cell proliferation
Library: Human CRISPR Library v.1.1 (CRISPRn, knockout, Cas9)
Format: Pool, negative selection
Genes scored: 17995
Analysis: BAGEL
Hit criterion: Score.1 (Bayes Factor) > 0.0
Study: Behan FM (2019), PMID 30971826

Hits (967):
USP17L5, PRAMEF6, SNRPE, NOP58, RUVBL2, LSM3, POLR2B, DHX37, TRNT1, PFDN6, RANGAP1, ATP6V1B2, PSMG3, CDT1, RPS8, CFL1, PA2G4, PRELID1, ALG2, POLR2C, HMGCS1, SNRPA1, RPL23, POLR2D, ERCC3,
HSPA9, PLK4, CCND1, WDR74, WDR33, TUBG1, TOP3A, TMA7, TINF2, THG1L, SNRPG, RPS3, RPS28, RPS20, RPS19, RPS18, RPS14, RPL8, RPL6, RPL36A, RPL34, RPL31, RPL23A, RAN, NOP16,
KIF23, HNRNPL, RACK1, GINS2, FAM86B1, CCT4, LTO1, CDC27, SBDS, SPC24, RPA3, H2BC15, EEF2, SMU1, GTF2B, CDC16, RPL10A, RPS21, RPL36, RPS12, EIF1AX, UBE2M, EIF3B, SAR1A, NPIPA5,
ERH, TCP1, VCX2, ACTR1A, RPS5, ATP6V1A, TBCB, TXNL4B, PSMA3, MAK16, GRWD1, KIF18A, SNRPD1, PRPF19, RPF1, SNU13, ATP2A2, CENPM, CCT3, NUP50, PSMB5, EIF2B2, TSLIG1, RPL15, MDM4,
FNTB, POTEM, RPL18A, DHDDS, PUF60, SUZ12, IRS2, PSMB3, DHX9, KIF11, XRCC6, ARL2, PSMB2, NUP155, RPSA, H2BC7, DAD1, KIN, NCBP2, GTPBP4, POLR3B, UPF2, NSA2, CDK1, TUBE1,
INTS6, NOP56, KRTAP9-4, RPL13, GPX4, ESPL1, EXOSC2, GPN2, SF3B5, RPL19, RPS7, WDR77, RBM14, NOL6, UTP15, RHOQ, LSG1, DARS1, PSMA6, TERF1, VCP, PRPF38A, ANKLE2, BCL2L2-PABPN1, GINS1,
NSMCE2, CENPC, AURKB, POLR1F, MARS1, PSMA1, RPS15, POP5, RPL27A, INTS9, PLGLB2, PAFAH1B1, MED11, METTL16, RPL5, RPS27A, PPIL2, ATR, LAS1L, YARS1, UBL5, IK, SS18L2, SNRPD3, RPS23,
LARS1, RPP38, GTF2E1, NAA50, PRELID3B, CHMP2A, RPL35, DTL, RRM1, LSM2, DCTN2, ABCB7, RBX1, PSMC3, CSE1L, EIF3F, DYNLRB1, CDC37, LSM7, EEF1A1, PTPN11, SLC9B1, PPP4C, RPL7, PSMG4,
PPA1, PFDN5, ARFRP1, RPL11, CSNK1A1, POTEG, SRSF3, KRTAP5-10, CRNKL1, COPA, RBMX, BCCIP, GPN1, RACGAP1, MAD2L1, RPL27, AARS1, PFDN2, RPL32, CCNH, HSPA8, RPL37A, MCM6, PSMB4, IGBP1,
NAA15, RPS11, RPL21, GABPA, HTATSF1, TAF1C, H2BC3, NSL1, CCNK, ELAC2, UBE2D3, RBBP4, ELL, CAPZB, SNW1, PRMT1, NARS1, NUDC, POLD1, POLR2I, PMF1, ORC6, PRR13, RPL3, ACTR10,
CDC7, HAUS1, ZBTB35, RPL28, IMP3, MYBBP1A, POLR2L, RPL14, RRM2, WDR55, DDX54, CDC123, RAD51C, POLR2H, DNLZ, PAK1IP1, OSGEP, PSMA5, SNRPF, ELP6, RARS1, POLR2A, H2BC9, PMF1-BGLAP, ALDOA,
DMAP1, RPL35A, H2AC16, ORC4, RPLP1, PDRG1, POLR3K, TAF6, RBM17, NAT10, WDR18, NCAPH2, SOD1, NAA20, DYNC1I2, CENPW, NIP7, RBM39, SLC35A1, ACTR2, DTYMK, MRTO4, UTP20, VARS1, ANAPC1,
DUT, GNL3, CIAO3, RPS9, NUFIP1, NUS1, HNRNPK, SF3B3, SMC5, AAMP, RPS10, PNN, TARS1, WDR43, RMI1, THOC2, MAT2A, KARS1, EFL1, SPDL1, TSEN2, NUCLEOLIN, SRSF2, DPH3, RTF2,
MRM2, ATP6V0D1, NUBP1, WDR75, WDR12, CRCP, NPM1, GABPB1, SUPT6H, TRMT112, OIP5, RAD1, NHP2, PWP1, LSM4, RPL26, CCT6A, NUBP2, TPI1, PSMA7, TIMM10, XRN1, TUBGCP3, NDOR1, RPS15A,
PRPF40A, H2BC4, UBTF, SRSF7, PHB2, COPS5, DYNC1H1, EIF2B3, TXNL4A, DDX47, DNTTIP2, PRPF38B, CKAP5, INTS11, SNRNP25, POLR2E, EIF5A, LYRM4, USP39, VDAC1, EIF4A1, METTL15, RBBP5, USP5, PLK1,
U2AF2, RTCB, CPSF3, CDIPT, RSL1D1, UBA52, EIF3D, CDC23, CCT8, HJURP, BTF3L4, TEX10, QARS1, RPL24, DDB1, NSF, MCM5, RPL17, GUK1, ZCRB1, DKC1, NUP85, RIOK2, RFC5, LCE2A,
CUL3, SPC25, RPLP0, LONP1, SNRNP27, PHB1, EIF3I, ATP6V1C1, NUTF2, DHPS, USP7, SDE2, ETF1, IFITM3, CHMP7, ARIH1, NEDD8, TTC27, AK6, RPA2, USP36, WARS1, XPO1, RAD51, RPS6,
KRT81, PPIL1, MPHOSPH10, NCAPG, ISG20L2, NELFCD, SSX1, SPCS3, RRP9, YBX1, CDC5L, ELP4, NCAPD3, GNB1L, POLR1B, LETM1, RBMXL1, POLR2G, ELOB, EXOSC7, BIRC5, TLK2, SAE1, POLR2F, EXOSC3,
KRTAP4-11, BNIP1, POLR1E, RABGGTB, RPF2, ZNF141, SF3A2, ALG1L1P, SARS1, SACM1L, MED28, CDK9, PES1, ATP6V0C, WDR1, IMMT, CENPN, EPRS1, DDX18, U2AF1, TSEN34, HAUS7, CCT5, UXT, RBM25,
FARSB, CENPE, HAUS5, RPL13A, PMPCA, ATP6AP1, GTF2H2, PSMA2, HNRNPH1, CHAF1B, CNTNAP3B, TP53RK, RWDD4, SMG6, DDX10, SSU72, UTP25, INTS4, NIFK, COPZ1, PSMC6, ATP5MC2, RPL18, TRIAP1, PNO1,
CINP, BAK1, MDN1, ZPR1, PRMT5, TBL3, MTREX, RPL12, COPS2, HARS1, KNTC1, POLR1C, CHMP4B, PPP1CB, DDX59, NOL7, SRP19, ABT1, NUP98, SKA1, KRTAP5-6, RCL1, GFER, SDHC, EIF2B5,
XRCC5, GTF3C1, POLD3, NOP9, EXOSC4, RAC1, CENPA, ELP5, SSRP1, DGCR8, CDC20, ABCF1, NUDT21, RCC1, MED31, EXOC2, RFC3, RABL2A, SNRNP70, TUBA1C, STX18, SSX4, ERCC2, CLTC, EIF6,
PHAX, CARS1, HMGN1, H2AC14, CLP1, XRCC3, GINS4, SF3A3, TIMM9, DDX21, ATP5PF, PSTK, RNGTT, BMS1, SDAD1, SRSF1, TOMM40, U2SURP, TSG101, KTI12, MTBP, DHX38, PSMB7, RRP7A, LDHA,
TOP2A, RRP15, PCBP2, MRPS10, RMP64, MED20, CDC73, NCBP1, LSM5, KRR1, SF3B4, RPE, UBE2I, LMNB1, SRPRA, POLR2K, SNRPD2, ESF1, CTDP1, WDR46, SPRTN, RPA1, IARS2, TICRR, EIF2S1,
TRAPPC1, LCE1F, FCF1, UBE2S, MAD1L1, ACIN1, RPLP2, CPSF2, ARCN1, AATF, EIF5AL1, FTSJ3, ZNF407, ALG8, RPS13, LYRM7, CDK7, XAB2, GGTLC2, TRAPPC2, DNAJA3, BRF2, NSMCE3, MED6, TRAPPC3,
BUD13, KRTAP9-2, HSCB, SLC25A5, PSMD11, GTF3C5, PCBP1, PSMD14, NUF2, NUDT4, DDX5, YAE1, ARHGEF35, COPB2, UTP6, NOC2L, AHCTF1, DHX15, CDIN1, TRAPPC5, COPS8, FAM32A, TXN, TUBGCP4, SUPT16H,
DDOST, ZNF574, GTF3C2, GTF2H1, POMP, HEATR1, EFTUD2, PSMD6, TUBGCP6, ALG13, EIF1, INCENP, DAZL, C1D, RPL7L1, SF3A1, MIS18A, MMGT1, H2AC17, TIMELESS, MKRN1, WEE1, PSMC4, RRP1, EIF4H,
NEDD1, SCGB1C1, MAD2L2, CMTR1, CSTF1, EIF2S2, ATP6V1E1, MTRF1L, DHX16, HSPE1, POLA2, MMS22L, PDPK1, FAM86C1P, GINS3, ALG14, DHFR2, ATRIP, NOPCHAP1, AKTIP, VMA12, PMPCB, EIF3K, HAUS8, SNRNP40,
DAXX, EIF4A3, FARSA, REV3L, CHEK1, IFNA1, HAUS4, PRAMEF5, SCFD1, PDCD7, UFD1, RFC4, PIK3C3, PUM3, KANSL2, CTAG1B, SAFB, CHCHD3, SLC25A38, POP4, RBBP6, TAF2, EIF5, PDCD11, RRN3,
PSMD12, THOC5, GPHRA, EIF2B4, SF1, CCT7, SKP1, PSMA4, LUC7L3, TEDC1, PRPF6, GEMIN5, UBA2, DUXA, ABRAXAS1, ELOC, NCAPH, HAUS6, TXNRD1, NOL10, TUBB, COX7B, THOC3, TRAPPC11, TOPBP1,
DDX46, ISY1, PSMB6, PKM, RIOK1, SMC3, CTNNBL1, RPL38, THAP1, NHLRC2, MED4, ALG11, HSPD1, PPIL4, PAM16, MIS18BP1, TOMM22, EEF1B2, POLR3C, MCM3AP, CIAO2B, CRIPTO, PRCC, RRS1, CENPQ,
IL4I1, SNRNP200, XRN2, NDUFB3, SINHCAF, DCTN5, SRRM1, RAD51D, SMC6, DDX27, CHERP, SLU7, VRK1, BUB3, POLR1H, FTHL17, ANAPC4, SEC61G, WDR36, GMPS, PDCL2, NDUFAB1, SMNDC1, TRMT5, TAF7,
TCOF1, SPIN2B, BRF1, NFS1, CIAO1, EBNA1BP2, NOP53, PSMD13, NOL12, SYS1, SRBD1, RFT1, PFDN1, DPCD, CCNA2, PSG3, IGF1R, BCAS2, DSCR4, DHX33, DDX49, VCY, AP3S1, DEFB103B, PIK3R4,
PTMS, CENPT, FDX2, NOB1, NDUFAF2, DOHH, ORC1, CWC22, PGK1, GMPPB, TNPO1, PSMD7, FNTA, PRPF3, NUP214, CLNS1A, ANKRD36, POP1, MSTO1, OCM2, ALG1, PGGT1B, HNRNPC, NUP153, MRPL37,
CPAMD8, SAMM50, YPEL5, NAA25, MCM7, HAUS3, TARDBP, GEMIN7, IPO13, NUP133, THOC7, TEDC2, POLR1A, LCE2C, USP10, ZNF285, SMARCE1, TTC1, NUP160, AADACL2, H2BC13, ELP2, NRF1, BRD1, BRD4,
SNAPC1, NOP14, DENR, GRB2, COPE, CRBN, EIF3CL, BTK, PSMD4, POLR3F, MAEA, NSMCE4A, ATP6V1H, BAZ2B, DDX20, DIMT1, RTRAF, URB2, PLRG1, TPR, XPOT, DOLK, SEPSECS, TSR2, SF3B2,
PSMG1, ELOVL4, MAGOH, INTS8, VHL, KAT8, BANP, TFIP11, TIMM22, C19orf53, LCE1A, PINX1, POP7, DONSON, ISL1, H3-4, RNPS1, IPO11, NUP205, UTP4, TBCA, NDE1, LIMS4, PGAM4, WDR70,
VPS25, ORM1, MYC, PSMD2, VMP1, ZNF593, ZCCHC9, TOP1, MRPL10, DEXI, PISD, PRORP, DCTN3, CHCHD4, MED7, INTS5, AQR, BAZ1B, TIMCC, H2BC6, PPP1R2, AFG2A, ATP6V0E1, ATP5F1A, PABPN1,
ICE1, ANAPC2, ADAT3, HEATR3, POGLUT2, RPAP1, TMEM183A, TMA16, ANLN, BRIX1, TUBGCP2, EPCAM, ADSS2, MRPL27, CKS2, NR2C2AP, EGR2
